Gene list: BRD-A11702965_230752_HCC515_6.0_h_10.0_um
Species: Homo sapiens
Database: Harmonizome dataset LINCS L1000 CMAP Signatures of Differentially Expressed Genes for Small Molecules
Set type: small molecule perturbation
Association: gene-small molecule associations by differential expression of gene following small molecule perturbation
Measurement: gene expression by L1000 assay

Increased expression (76):
NPC1, IFT57, REEP5, SRSF1, SCARB2, FBN1, KCNJ2, NUPR1, CYBB, FCER1G, CD14, EIF5A, CPM, ADA2, RHOQ, COL6A3, SRPX, F13A1, MME, SCPEP1, PDCD4, MAGEA6, MXRA5, RUBCNL, DCN,
ALDH3A2, IFITM2, MAGEA3, CDH1, IGFBP3, SEPTIN2, 1060P11.3, GULP1, COL5A2, SERPINF1, TNNC1, COL1A2, TCIRG1, LTF, PHKA1, THY1, NRP1, CDKN1C, IFITM1, AEBP1, APLP2, DUSP22, CD47, ADD3, CILP,
FCN1, LILRB2, EFEMP1, HLA-DPA1, CAPN3, ME2, SELENOP, ADA, FCGRT, CLEC2B, SCG2, HLA-DPB1, COL3A1, IFITM3, PEG3, GPD1L, FBN2, OGT, LUM, VTCN1, OSBPL1A, CD177, TGFBI, SLC47A1, SLC5A6,
ME1

Decreased expression (156):
SMAD1, WEE1, KMT5B, ADO, ADNP, PELO, KDM5B, EIF4ENIF1, GADD45B, BST2, KEAP1, NFKBIA, GOSR1, NCK1, COA1, ZBTB16, CSRP1, NET1, AFG2B, RBM48, HAUS3, PATZ1, TOB2, MRM3, GNE,
KDM2A, WAPL, FOXO1, ZBTB20, IMP3, DTL, PHLDA1, C6orf62, WIPF2, MYBL1, IER3, KIFBP, ARL4A, DUSP4, MAD2L1BP, SEC24B, CEACAM5, NUP62, RLF, AREG, ZNF652, ISG20L2, C12orf43, MAFF, ACBD3,
CHIC2, MCL1, OBI1, UMPS, PLK1, CDC25A, ID1, RPP38, DBF4, TICAM1, JADE2, LCMT2, DNAJB1, RNF4, CEP350, MIEF1, SYNJ2, PFKP, ARID4B, ZNF200, CCNF, SLC19A2, TSC22D2, TEX30, MGLL,
HMGCR, RIOX1, TNPO1, GRWD1, FOSL1, BTG1, LRIG1, TTF1, MRPL46, INAVA, DDX28, CXCL1, CANT1, TIPARP, TLE1, GSPT2, ZFP36L1, CHD1, RBM34, AURKA, CNOT4, SMAD3, SMAD7, IGF1R, CDR2,
MYH11, SPTLC2, GAREM1, MYC, SUV39H1, IGHM, NEDD9, CEBPZ, PIK3R1, SNRK, MINDY1, CDC42EP3, NPAT, CDC6, BAG5, RRS1, CCNA2, ERG, HSPA1A, JMJD6, RNF111, FADD, DDIT4, RAB14, ELF1,
BCL10, PRPF4, DUSP7, UAP1, XBP1, EXO1, ZNF267, JUN, GEMIN4, INTS6, RANBP6, JADE1, CDK7, IER5, PHF20, BAG3, DYRK2, ZNF292, CITED2, PPM1D, MIS12, CSTF1, ITPR1, SPRY2, DUSP6,
MRPS31, MTF2, CCN1, CHERP, MAPK6, CRK
